Organism: Homo sapiens
Source: Harmonizome dataset GEO Signatures of Differentially Expressed Genes for Gene Perturbations
Set type: gene perturbation
Association: gene-gene associations by differential expression of gene A following perturbation of gene B
Measurement: gene expression by microarray

Increased expression (307):
AAMP, ABCG1, ACE2, ACSL5, ADCY1, ADCY10, ADGRA3, ADGRV1, ADH1B, AFM, AFP, AKAP4, ALLC, ALPK3, ANAPC10, ANGPTL7, ANKFY1, ANO3, ANP32E, ANPEP, APOF, AQP9, ARHGAP24, ARHGEF40, ARPC5L,
ARSL, ASPA, B4GALT5, BAGE, BAIAP2L2, BBOX1, BDH1, BOP1, C8G, CACNG5, CALU, CAVIN3, CBLN1, CCDC47, CCIN, CCL19, CCN4, CCR3, CCR8, CCT8L2, CD177, CD200, CD207, CD244, CD68,
CD69, CD96, CDKL2, CDR1, CEP76, CFH, CH25H, CHI3L2, CHRNA3, CHRNB4, CLEC5A, CNKSR2, COL6A3, CRHR2, CRISP1, CRLF2, CRTAM, CSF1R, CUX2, CYP3A7, DAG1, DDX28, DDX43, DENND3, DIRAS3,
DNAJB14, DNM1, DNTT, DYNLT1, EIF4EBP2, EIF5A, EIF5B, ELAVL4, ENOSF1, EPN3, ERCC3, EXOSC7, EXTL1, FABP4, FBXL14, FBXO7, FCGR1BP, FCGR2A, FGG, FLVCR2, FOXE3, FYB1, FZD7, GABRB1, GALR1,
GC, GNA14, GNAI3, GPM6B, GPR171, GPR39, GRB7, GRIN2D, GRINA, GRK4, GRK6, GRTP1, GZMM, H1-4, H3C12, HARS1, HBBP1, HCG4, HIGD2A, HNF4G, IDO1, IFNA1, IL2, IL22, IL2RA,
IL9, INPP5A, IRX5, ITIH4, KCNAB3, KCNC3, KCNE2, KCNJ16, KCNJ6, KIF2C, KLRC4, KRT14, KRT75, KRT85, L1TD1, LAMA1, LCMT1, LCN1, LECT2, LENEP, LGALS4, LGI2, LILRB2, LMF1, LMX1B,
LOC100127886, LOC100130331, LOC441601, LOXL1, LRRC23, LSM3, LSR, LY75, LYL1, LYVE1, MAGEA11, MAGEB1, MAGEC1, MAGIX, MAP2K6, MARCHF2, MBL2, MEP1B, MIP, MLLT1, MMP1, MRPL39, MSL3, MTTP, MUC2,
MYBL2, MYH13, MYH7, NACA2, NDST3, NDUFB1, NEUROD4, NFE2L1, NKX2-2, NLGN4X, NMB, NMT1, NPFFR1, NRTN, NT5M, OPRM1, OR2F2, OR3A2, OR7A17, OR7E19P, OR7E24, PAPOLB, PCDHGA11, PCGF2, PCP4,
PDZK1, PELP1, PEX5L, PHACTR2, PHB1, PMS2P3, POLD2, PPIH, PRL, PRR11, PRY, PSENEN, PSMD7, PTCH1, PTPRZ1, RAB8B, RABIF, RAMP3, RAPGEF1, RASL12, RCVRN, REEP5, RNF111, RNF39, ROS1,
RPAIN, RPL36, RPS13, RPS3A, RWDD2B, SAMSN1, SARS2, SERPIND1, SGCD, SH2D3C, SH3BGRL, SHANK1, SHB, SHC1, SHROOM2, SIPA1, SKI, SLC12A8, SLC25A1, SLC35F5, SLC38A4, SLC67A1-AS, SLC6A4, SLCO1B1, SMARCD3,
SNCA, SNX10, SOAT2, SOX14, SP140, SPAM1, SPARCL1, SPATA1, SPICE1, SPP1, SRSF2, SRSF7, SSX5, ST8SIA1, STAG2, SUCLG1, SULT1A1, TAC1, TBX19, TCEAL1, TG, TGFBR1, THSD4, TKTL1, TMED10,
TMEM97, TMSB15B, TNFSF4, TRBV10-2, TRIM22, TRIP11, TRPC5, TSBP1, TSKS, TST, TTC39A, TTLL1, TTR, TULP1, UBC, UGT2B4, ULBP1, UNC45A, USP49, USP53, USP9Y, VCP, VIM, VPS13D, VPS37C,
WHR1, YY1, ZBTB44, ZNF132, ZNF222, ZNF415, ZNF695

Decreased expression (144):
ZFP2, ARL2, TAF1D, SLC35B1, SMA4, NIPSNAP2, CDADC1, ZMYM6, GRHPR, ACADM, NR2C1, NAG18, UTP11, GNGT1, PALLD, SHCBP1, SMARCA1, NLRP1, MSMB, H3C3, SYT17, SLC44A1, SNRNP35, LOC100507630, CYB5R2,
VPS72, SLC2A6, AADAC, HSD11B2, PCDH11Y, ZNF148, SNRNP25, KATNIP, RNF13, ZNF467, RAC1, GLUL, RTN3, PEF1, HOXC11, PTS, ABHD14A, MDN1, KCMF1, PLA2G1B, SYNPO2L, CUBN, PMS2P5, BLNK, LDOC1,
DEPDC1, FGR, P4HB, ODF1, DRC8, GRK5, SHOX, ZYX, NFATC3, ARB2A, FURIN, NOD2, CA8, LIN7B, TBL1X, GABRP, BIRC3, PON3, CETN2, MALT1, ZNF442, LOC202181, MRPS16, HAS2, SI,
CDA, PEA15, HHAT, ASAH1, KRT15, VRK1, MRPL15, DDB2, RGS13, KCNG1, HK1, TMEM39A, CDK3, NHERF2, UCHL1, ALG8, HCN4, LRFN4, SAGE1, LBR, SLC5A7, SPTLC3, TDRD7, KCTD14, SLC38A6,
WNT1, DCAF8, HERC1, SULT1E1, HSPA4, DDX42, MGLL, FRG1, CYP2C8, ZNF282, SKIC2, PAIP1, DSTN, EI24, GIPC2, FCER1A, MAGED1, NCAPD3, DENND5B, ISCA1, TUFT1, NR2F2, HSD17B1, POLL, AKAP11,
TRPV4, STMN4, RHBDD3, SPATA2, RNF38, CLEC10A, ANKZF1, SRPRB, CLTA, CIDEB, CEP250, COPB1, SLC35E2A, MOSPD3, PIK3IP1, PIWIL1, CTBP1, MBNL2, TRIM68

Set: HNF1B_OE_GDS1499_253_human_HEK293 embryonic kidney cells
Study: GDS1499
Link: http://www.ncbi.nlm.nih.gov/geo/query/acc.cgi?acc=GDS1499
